Organism: Homo sapiens
Source: Enrichr library LINCS L1000 Chem Pert
Set type: genes differentially expressed after treatment with a drug or compound
Resource: https://clue.io/

Up-regulated or higher (78):
AHCYL2 AKAP1 ALDH9A1 ALDOB APOE ART3 ATP6V1D ATXN2L BAX C10orf95 C2orf72 C5 CAPN9 CCKBR CCNA1 CCNA2 CDS2 CEP72 CHMP1A CIB2 COCH COL18A1 CXCL11 CXCR6 CYP2E1
DAPK1 DHRS7 DNAH3 DUSP7 EIF2D ELP4 FBXO24 GADD45A GLP1R H2AX HERC6 HNF4A HTR5A IL22RA1 IMP4 IQCH ITGA10 ITSN1 JAK3 KATNA1 KAZN KCNQ1 KIAA0319L KIF18B LAMA3
MAP3K4 MELK MEST NPEPL1 NR0B1 NR0B2 P2RY2 PATJ PPFIBP2 PPIA PPID PPP2R5D PRKCQ PTMA REEP4 RETREG2 RPA1 RREB1 TBC1D31 TEDC2 TGFB2 THRA VCAM1 WWC2 ZFAND5
ZNF512B ZNF816 ZNF862

Down-regulated or lower (60):
- ARHGEF7 (Rho guanine nucleotide exchange factor 7)
- ACTN4 (actinin alpha 4)
- AMOT (angiomotin)
- CAMK2B (calcium/calmodulin dependent protein kinase II beta)
- BMP4 (bone morphogenetic protein 4)
- SH3BP5 (SH3 domain binding protein 5)
- CSPG5 (chondroitin sulfate proteoglycan 5)
- ADAM12 (ADAM metallopeptidase domain 12)
- CACNB1 (calcium voltage-gated channel auxiliary subunit beta 1)
- ASIC3 (acid sensing ion channel subunit 3)
- ARID5B (AT-rich interaction domain 5B)
- STAT5B (signal transducer and activator of transcription 5B)
- DHRS7B (dehydrogenase/reductase 7B)
- CRHR2 (corticotropin releasing hormone receptor 2)
- ARHGAP25 (Rho GTPase activating protein 25)
- IPO7 (importin 7)
- ACVR1 (activin A receptor type 1)
- AARSD1 (alanyl-tRNA synthetase domain containing 1)
- SMNDC1 (survival motor neuron domain containing 1)
- NMT1 (N-myristoyltransferase 1)
- APEH (acylaminoacyl-peptide hydrolase)
- MNAT1 (MNAT1 component of CDK activating kinase)
- DNPH1 (2'-deoxynucleoside 5'-phosphate N-hydrolase 1)
- KNOP1 (lysine rich nucleolar protein 1)
- BBIP1 (BBSome interacting protein 1)
- FERMT2 (FERM domain containing kindlin 2)
- ATP6V1C1 (ATPase H+ transporting V1 subunit C1)
- CENPC (centromere protein C)
- NUSAP1 (nucleolar and spindle associated protein 1)
- DAXX (death domain associated protein)
- HFE (homeostatic iron regulator)
- EBP (EBP cholestenol delta-isomerase)
- ABCA5 (ATP binding cassette subfamily A member 5)
- CRB1 (crumbs cell polarity complex component 1)
- KNG1 (kininogen 1)
- GHITM (growth hormone inducible transmembrane protein)
- CTNND1 (catenin delta 1)
- BTG3 (BTG anti-proliferation factor 3)
- DNAI2 (dynein axonemal intermediate chain 2)
- RFX5 (regulatory factor X5)
- JADE2 (jade family PHD finger 2)
- ASPN (asporin)
- DIAPH1 (diaphanous related formin 1)
- TMCO1 (transmembrane and coiled-coil domains 1)
- CALY (calcyon neuron specific vesicular protein)
- CSNK2A1 (casein kinase 2 alpha 1)
- PAN2 (poly(A) specific ribonuclease subunit PAN2)
- B3GALT1 (beta-1,3-galactosyltransferase 1)
- APC2 (APC regulator of Wnt signaling pathway 2)
- AASDHPPT (aminoadipate-semialdehyde dehydrogenase-phosphopantetheinyl transferase)
- DPY19L2P2 (DPY19L2 pseudogene 2)
- FAM149B1 (family with sequence similarity 149 member B1)
- ATG3 (autophagy related 3)
- P3H2 (prolyl 3-hydroxylase 2)
- CARMIL1 (capping protein regulator and myosin 1 linker 1)
- GPR65 (G protein-coupled receptor 65)
- DMAC2L (distal membrane arm assembly component 2 like)
- ALX3 (ALX homeobox 3)
- DTL (denticleless E3 ubiquitin protein ligase adapter)
- CDK5RAP3 (CDK5 regulatory subunit associated protein 3)

Set: CPC009 HEPG2 6H-trichostatin a-10.0
